Organism: Homo sapiens
Source: Enrichr library LINCS L1000 Chem Pert
Set type: genes differentially expressed after treatment with a drug or compound
Resource: https://clue.io/

Up-regulated or higher (48):
- PAGR1 (PAXIP1 associated glutamate rich protein 1)
- IGHM (immunoglobulin heavy constant mu)
- HUNK (hormonally up-regulated Neu-associated kinase)
- ASMTL (acetylserotonin O-methyltransferase like)
- KAT8 (lysine acetyltransferase 8)
- TFEB (transcription factor EB)
- PSORS1C2 (psoriasis susceptibility 1 candidate 2)
- CCKBR (cholecystokinin B receptor)
- ATN1 (atrophin 1)
- DBI (diazepam binding inhibitor, acyl-CoA binding protein)
- ADAP1 (ArfGAP with dual PH domains 1)
- IL16 (interleukin 16)
- NTRK2 (neurotrophic receptor tyrosine kinase 2)
- TANC2 (tetratricopeptide repeat, ankyrin repeat and coiled-coil containing 2)
- HUS1 (HUS1 checkpoint clamp component)
- ITGA2B (integrin subunit alpha 2b)
- TALDO1 (transaldolase 1)
- ADRA1A (adrenoceptor alpha 1A)
- GNG5 (G protein subunit gamma 5)
- PTPRA (protein tyrosine phosphatase receptor type A)
- GOSR1 (golgi SNAP receptor complex member 1)
- TG (thyroglobulin)
- PTMA (prothymosin alpha)
- ULK2 (unc-51 like autophagy activating kinase 2)
- ASB4 (ankyrin repeat and SOCS box containing 4)
- GCLC (glutamate-cysteine ligase catalytic subunit)
- SOS2 (SOS Ras/Rho guanine nucleotide exchange factor 2)
- KCNJ12 (potassium inwardly rectifying channel subfamily J member 12)
- RFX1 (regulatory factor X1)
- OR2W1 (olfactory receptor family 2 subfamily W member 1)
- PLEKHH3 (pleckstrin homology, MyTH4 and FERM domain containing H3)
- MAP4K5 (mitogen-activated protein kinase kinase kinase kinase 5)
- CTRB2 (chymotrypsinogen B2)
- CD163 (CD163 molecule)
- LOC100508797
- FSD1 (fibronectin type III and SPRY domain containing 1)
- INPP5B (inositol polyphosphate-5-phosphatase B)
- ASPN (asporin)
- DYNC1LI2 (dynein cytoplasmic 1 light intermediate chain 2)
- GNL3L (G protein nucleolar 3 like)
- IGF1R (insulin like growth factor 1 receptor)
- LDLR (low density lipoprotein receptor)
- PNLIPRP1 (pancreatic lipase related protein 1)
- NPY (neuropeptide Y)
- AOX1 (aldehyde oxidase 1)
- ARID4B (AT-rich interaction domain 4B)
- NPRL3 (NPR3 like, GATOR1 complex subunit)
- KRT31 (keratin 31)

Down-regulated or lower (51):
ACO2, ADCY2, ADSS2, AMIGO2, ANGEL2, ARAP2, ARL3, ASAP3, ASPH, ATP5MJ, ATP6V0E1, ATP6V0E2, ATXN10, BDH2, CDC45, CEP85, CHD3, CIB2, COBLL1, COL6A1, COMT, CPS1, CPS1-IT1, DKK3, DNTTIP2,
DSP, EDDM3B, ELK4, EPHB1, ESRP2, ESS2, ETNK1, GJB5, GRB10, HCN2, HSD17B12, IGFBP1, KCNAB1, MAP3K4, MPC1, PLSCR1, QTMAN, RBM15B, SESN1, SLC2A6, SPEN, STX1A, TNIP1, TOP2A, TOR1A,
TP53BP2

Gene set: CPC019 A549 24H-BRD-A47832959-10.0
